# TAK-733_AsPC-1

Organism: Homo sapiens
Source: Harmonizome dataset Tahoe Therapeutics Tahoe 100M Perturbation Atlas
Set type: drug perturbation
Association: gene-drug perturbation associations by differential expression of gene following drug perturbation
Measurement: gene expression by RNA-seq

TAK-733 perturbation in AsPC-1 cell line (Tahoe Therapeutics)

Increased expression (100):
- IGFBP3 (insulin like growth factor binding protein 3)
- PLEC (plectin)
- MAP4K4 (mitogen-activated protein kinase kinase kinase kinase 4)
- SMURF1 (SMAD specific E3 ubiquitin protein ligase 1)
- FLNB (filamin B)
- EXT1 (exostosin glycosyltransferase 1)
- ITPRID2 (ITPR interacting domain containing 2)
- DHRS9 (dehydrogenase/reductase 9)
- TRRAP (transformation/transcription domain associated protein)
- PMM2 (phosphomannomutase 2)
- TXNRD1 (thioredoxin reductase 1)
- MYH9 (myosin heavy chain 9)
- SLC35F3 (solute carrier family 35 member F3)
- SAMD4A (sterile alpha motif domain containing 4A)
- MPRIP (myosin phosphatase Rho interacting protein)
- PDLIM5 (PDZ and LIM domain 5)
- ABTB2 (ankyrin repeat and BTB domain containing 2)
- F3 (coagulation factor III, tissue factor)
- RASAL2 (RAS protein activator like 2)
- PPARD (peroxisome proliferator activated receptor delta)
- PIP4K2A (phosphatidylinositol-5-phosphate 4-kinase type 2 alpha)
- HSPA8 (heat shock protein family A (Hsp70) member 8)
- ZSWIM6 (zinc finger SWIM-type containing 6)
- LAMB3 (laminin subunit beta 3)
- GRB10 (growth factor receptor bound protein 10)
- UBE2H (ubiquitin conjugating enzyme E2 H)
- SRRM2 (serine/arginine repetitive matrix 2)
- SACK1A (scaffolding CK1 anchoring protein A)
- HERC4 (HECT and RLD domain containing E3 ubiquitin protein ligase 4)
- CHST11 (carbohydrate sulfotransferase 11)
- RABGEF1 (RAB guanine nucleotide exchange factor 1)
- ATP2B1 (ATPase plasma membrane Ca2+ transporting 1)
- ABTB3 (ankyrin repeat and BTB domain containing 3)
- GULP1 (GULP PTB domain containing engulfment adaptor 1)
- GBE1 (1,4-alpha-glucan branching enzyme 1)
- MACF1 (microtubule actin crosslinking factor 1)
- DOCK5 (dedicator of cytokinesis 5)
- HIVEP2 (HIVEP zinc finger 2)
- TPM3 (tropomyosin 3)
- MBOAT2 (membrane bound glycerophospholipid O-acyltransferase 2)
- SVIL (supervillin)
- TRIO (trio Rho guanine nucleotide exchange factor)
- SMAD3 (SMAD family member 3)
- LAMC2 (laminin subunit gamma 2)
- IMMP2L (inner mitochondrial membrane peptidase subunit 2)
- PTK2 (protein tyrosine kinase 2)
- APLP2 (amyloid beta precursor like protein 2)
- PARD3 (par-3 family cell polarity regulator)
- ASAP2 (ArfGAP with SH3 domain, ankyrin repeat and PH domain 2)
- THSD4 (thrombospondin type 1 domain containing 4)
- ZFAND3 (zinc finger AN1-type containing 3)
- ABL2 (ABL proto-oncogene 2, non-receptor tyrosine kinase)
- HSPA9 (heat shock protein family A (Hsp70) member 9)
- GREB1L (GREB1 like retinoic acid receptor coactivator)
- LARP4B (La ribonucleoprotein 4B)
- TRIP12 (thyroid hormone receptor interactor 12)
- SEPTIN9 (septin 9)
- SEC31A (SEC31 homolog A, COPII component)
- KCNK1 (potassium two pore domain channel subfamily K member 1)
- EFNA5 (ephrin A5)
- BNIP3L (BCL2 interacting protein 3 like)
- ASAP1 (ArfGAP with SH3 domain, ankyrin repeat and PH domain 1)
- CORO1C (coronin 1C)
- PABPC1 (poly(A) binding protein cytoplasmic 1)
- MSN (moesin)
- HSP90AA1 (heat shock protein 90 alpha family class A member 1)
- RUNX1 (RUNX family transcription factor 1)
- AKAP13 (A-kinase anchoring protein 13)
- DNAJC5 (DnaJ heat shock protein family (Hsp40) member C5)
- ANKRD11 (ankyrin repeat domain 11)
- PRELID2 (PRELI domain containing 2)
- FMNL2 (formin like 2)
- EEF2 (eukaryotic translation elongation factor 2)
- NFE2L2 (NFE2 like bZIP transcription factor 2)
- LHFPL2 (LHFPL tetraspan subfamily member 2)
- CLMP (CXADR like cell adhesion molecule)
- CSNK1A1 (casein kinase 1 alpha 1)
- INPP4B (inositol polyphosphate-4-phosphatase type II B)
- SP100 (SP100 nuclear body protein)
- DSPP (dentin sialophosphoprotein)
- TXNIP (thioredoxin interacting protein)
- NCEH1 (neutral cholesterol ester hydrolase 1)
- RNF213 (ring finger protein 213)
- SLC2A1 (solute carrier family 2 member 1)
- EFNB2 (ephrin B2)
- ACTN4 (actinin alpha 4)
- FLNA (filamin A)
- NUP98 (nucleoporin 98 and 96 precursor)
- LPP (LIM domain containing preferred translocation partner in lipoma)
- HDLBP (high density lipoprotein binding protein)
- CMIP (c-Maf inducing protein)
- HDAC9 (histone deacetylase 9)
- GNB1 (G protein subunit beta 1)
- BCAR3 (BCAR3 adaptor protein, NSP family member)
- RAB10 (RAB10, member RAS oncogene family)
- CALM2 (calmodulin 2)
- MYOF (myoferlin)
- EGFR (epidermal growth factor receptor)
- GDA (guanine deaminase)
- SEMA3C (semaphorin 3C)

Decreased expression (100):
TMSB10, ARPC1B, GAPDH, VIM, S100A10, HMGA1, POTEF, TPT1, PTMA, S100A6, ITGA6, ERO1A, RPLP1, EIF1, BAIAP2L1, S100A4, ACTG1, ARL6IP1, GPRC5A, S100A11, SDC4, RIOK3, FTL, RPL35A, RPS6,
UACA, MYL12B, RTN4, TSC22D2, PSD3, RPL34, SH3BGRL3, MT2A, SLC20A1, EMP1, WASF2, RPL12, RPLP2, UBE2B, TNFRSF6B, RPS14, SEPTIN7, TAX1BP1, NEK7, PERP, ANLN, EPCAM, RPL11, ZNF292, LY6E,
ITGB4, RPL31, ADAM9, EEPD1, RPL23, FGD4, LYZ, TOP1, GNAS, UQCRB, PLAUR, RPS25, PNISR, TRA2A, RPS20, SKAP2, MARCKS, RPL8, SERPINB1, RPS19, FOXO3, RPL32, RPS13, RPL7A, RPL28,
RPS21, KLF6, MDK, DUSP6, CENPF, RPS24, DSTN, RPL36, CSTB, PFN1, RPL37, KRT19, GPX4, RPL27A, VEZT, RPS16, RPL9, ATP5F1E, CD46, RPS4X, TMEM41B, RPS8, HP1BP3, ITGB5, RPS23
